LJP006 HME1 3H-gefitinib-1.11
Homo sapiens, Enrichr library LINCS L1000 Chem Pert

Set type: genes differentially expressed after treatment with a drug or compound
Resource: https://clue.io/

Up-regulated or higher (32):
- PALLD (palladin, cytoskeletal associated protein)
- PEG10 (paternally expressed 10)
- CDKN1B (cyclin dependent kinase inhibitor 1B)
- PTGS1 (prostaglandin-endoperoxide synthase 1)
- TMT1A (thiol methyltransferase 1A)
- UCHL1 (ubiquitin C-terminal hydrolase L1)
- HSPB8 (heat shock protein family B (small) member 8)
- P3H2 (prolyl 3-hydroxylase 2)
- TSC22D3 (TSC22 domain family member 3)
- NFKBIA (NFKB inhibitor alpha)
- GBP2 (guanylate binding protein 2)
- PLA2G2A (phospholipase A2 group IIA)
- SPINT2 (serine peptidase inhibitor, Kunitz type 2)
- TBX2 (T-box transcription factor 2)
- AQP1 (aquaporin 1 (Colton blood group))
- MAOB (monoamine oxidase B)
- ID3 (inhibitor of DNA binding 3)
- ABHD4 (abhydrolase domain containing 4, N-acyl phospholipase B)
- IRS2 (insulin receptor substrate 2)
- CLU (clusterin)
- CCNB2 (cyclin B2)
- F13A1 (coagulation factor XIII A chain)
- BEX3 (brain expressed X-linked 3)
- ID2 (inhibitor of DNA binding 2)
- GSTM3 (glutathione S-transferase mu 3)
- CSRP2 (cysteine and glycine rich protein 2)
- RGS5 (regulator of G protein signaling 5)
- RAB13 (RAB13, member RAS oncogene family)
- CADM1 (cell adhesion molecule 1)
- NUPR1 (nuclear protein 1, transcriptional regulator)
- PIR (pirin)
- IGFBP4 (insulin like growth factor binding protein 4)

Down-regulated or lower (50):
- INHBA (inhibin subunit beta A)
- GLS (glutaminase)
- STX1A (syntaxin 1A)
- CSTA (cystatin A)
- POSTN (periostin)
- PTPRN2 (protein tyrosine phosphatase receptor type N2)
- SLC38A1 (solute carrier family 38 member 1)
- RRAS2 (RAS related 2)
- FOSL1 (FOS like 1, AP-1 transcription factor subunit)
- ELP1 (elongator acetyltransferase complex subunit 1)
- IER3 (immediate early response 3)
- ITGBL1 (integrin subunit beta like 1)
- EGR3 (early growth response 3)
- PNP (purine nucleoside phosphorylase)
- EREG (epiregulin)
- FOS (Fos proto-oncogene, AP-1 transcription factor subunit)
- MXRA7 (matrix remodeling associated 7)
- MYC (MYC proto-oncogene, bHLH transcription factor)
- COMP (cartilage oligomeric matrix protein)
- SFRP4 (secreted frizzled related protein 4)
- GOLGA8A (golgin A8 family member A)
- SOX9 (SRY-box transcription factor 9)
- SRSF2 (serine and arginine rich splicing factor 2)
- VCAN (versican)
- NRIP1 (nuclear receptor interacting protein 1)
- KRT6B (keratin 6B)
- NEFL (neurofilament light chain)
- SERPINB2 (serpin family B member 2)
- HMGA2 (high mobility group AT-hook 2)
- ORM1 (orosomucoid 1)
- ENC1 (ectodermal-neural cortex 1)
- DUSP4 (dual specificity phosphatase 4)
- S100A9 (S100 calcium binding protein A9)
- IL1B (interleukin 1 beta)
- PTK2B (protein tyrosine kinase 2 beta)
- SNAP25 (synaptosome associated protein 25)
- CCL20 (C-C motif chemokine ligand 20)
- CRIP1 (cysteine rich protein 1)
- LTBP2 (latent transforming growth factor beta binding protein 2)
- JMJD1C (jumonji domain containing 1C)
- SATB2 (SATB homeobox 2)
- PHLDA1 (pleckstrin homology like domain family A member 1)
- ZNF91 (zinc finger protein 91)
- JUN (Jun proto-oncogene, AP-1 transcription factor subunit)
- KYNU (kynureninase)
- GSAP (gamma-secretase activating protein)
- SPHK1 (sphingosine kinase 1)
- S100A12 (S100 calcium binding protein A12)
- OLFM4 (olfactomedin 4)
- DUSP6 (dual specificity phosphatase 6)
